Set: Cyproheptadine-37 mg/kg in CMC-Rat-Heart-1d
Species: Rattus norvegicus
Database: Enrichr library DrugMatrix
Set type: genes differentially expressed in rat or human cells and tissues after a compound
Resource: https://ntp.niehs.nih.gov/drugmatrix/

Up-regulated or higher (423):
Macrod1, Npm1, Cpd, Ankmy2, Myh9, Vdac3, Acaa2, Ube2b, Stat3, Cyb5b, C9h2orf69, Sdcbp, Cox7b, Pyroxd2, Tmem82, Adora3, Calm3, Psme1, Asic3, Trak1, Nme2, Map1a, Cryab, Ngdn, Snx5,
Gars1, Vps25, Retreg1, Lhcgr, G3bp2, Nrep, Rock2, Ttc1, Selenop, Tmem50b, Kcna2, Uqcrh, Srsf11, Anxa1, Nedd4, Rab12, Dapk1, Dnlz, Trex1, Vegfa, Mrfap1, Akt1, Mtus1, Snrpb, Kars1,
Ndufa10l1, Apobec1, Gpc1, Spink8, Amfr, Akt2, Lyve1, Rrp7a, Bola3, Inhbe, Hspbp1, Mpst, Pklr, Mfn1, Decr1, Mybpc3, Zfx, Fgf9, Scn4a, Desi2, Atp5f1d, Slc25a4, Akr1b1, Tfam, Mrps9,
Slc4a1ap, Tm4sf4, Cd36, Calm2, Fuom, Mrpl42, Bpnt1, Pnpla2, Nop58, Sdhd, Ndufs7, Rpsa, Hnrnpm, Capn15, Tarbp2, Rxrg, Suclg1, Tmed2, Atp5mc2, Atp5mc1, Napg, Gmpr, Got2, Ldb3, Clic2,
C1h19orf12, Eef2, Tpd52l1, Pdia4, Ndfip1, Srgn, Bag3, Chchd3, Gdi2, Ppp2ca, Tpt1, Smim7, Atp5po, Rps19, Chpf, Aqp7, Fth1, Ppp1cc, Plk2, Dync1i2, Atp5pb, Map2k1, Dstn, Dus1l, Coq5,
Cs, Isca1, Rab28, Mrpl53, Egln3, Bzw2, Wbp2, Ifit1, Fh, Sult1c2a, Trap1, Mrps23, Plpbp, Tmub1, Man1c1, Dram2, Nipsnap1, Scn7a, Cd74, Herpud1, Mrps30, Cnn3, Ramp2, Pcca, Nexn,
Actn2, Ppp4r3a, Gspt1, Nfyc, Derl1, Rpl6, Myadm, Ak3, Vps29, Sdf4, LOC690109, Cd48, Cdc50a, Rras2, Ccdc80, Ppa1, Nlgn2, Anapc15, St3gal6, Plpp7, Fahd2a, Ctsd, Gsta2, Sod2, Nedd8,
Tagln2, Ints13, Lgals3bp, Slc6a8, Pdp1, Ciao2b, Bri3, Hacd1, Atp5mf, Lrpprc, Hrg, Nptxr, Ltap1, Hsbp1, P4hb, Ptpa, Cxcl16, Ugp2, C20h6orf136, Tmem9b, Adprhl1, Coq3, Myo1b, Sertad2, Zdhhc4,
Ndufa5, Lamtor2, Ldhb, Egln1, Cmbl, Ptges2, Sctr, Cops9, Anxa5, Tmem98, Slc25a3, Ndufb7, Pdk1, Ivd, Ift81, Cxhxorf38, Ndufb5, Anapc5, Afg3l2, Acot13, Hspb6, Kmt5c, Pdhx, Yipf1, Cd1d1,
Tpm4, Snrpel1, Slc25a20, Acat1, Gstp1, Trim35, Ldhal1, Echdc1, Pgm1, Gabarap, Cdv3l1, Mfn2, Popdc2, Tmem212, Atp5mc3, Ap3m1, Fkbp1a, Penk, Rps11, Apoo, Mpc1, Psma1, Ndufb11, Tacr1, Zfp189,
Timm13, Hrc, Acsl1, Hspe1, Dlc1, Dlg1, Timm23, Eif5, Serf2, Mrpl43, Alas1, Mrpl30, Synj2, Bckdhb, Acads, Arf4, Pacsin2, Ckm, Slc2a4, Tdrd7, Uqcrc2, Rexo4, Tnni3, Rbpms2, Mier1,
Pole4, Sod1, Ppp2cb, Mcrip2, Mdh1, Gclm, Dcxr, Smtn, Cox5a, Retsat, Coq10a, Polr3a, Inha, Smurf2, Timm10, Arl8a, Acadm, Fbxw5, Myl3, Psma6, Cxcl11, Phb2, Timm8a1, Atp2b1, Cfl1,
Scn1b, Dsp, Atp5f1c, Ddit4l, Mmgt2, Cidea, Cox18, Ppm1a, Ptcd3, Dennd5a, Prdx1, Ndufb8, Spcs3, Tfrc, Ap1s2, Raly, Mavs, Slc30a9, Casq2, Ccl6, Sorbs1, Rnasek, Faap24, Fibp, Irf7,
Tmem14c, Tcf4, Vkorc1, Cav1, Abcb6, Clpx, Mccc1, Mdh2, Nid2, Med1, Mrps12, Pacc1, Cycs, Tyrobp, Mcee, Acta2, Tnfsf12, Ppif, Dnajc15, Ndrg4, ARD1, Lamtor1, Rpp14, Gadd45a, Ackr3,
Csrp1, Hadh, Cd63, Man2c1, Marchf6, Dnpep, Gbe1, Canx, Kat2b, Csrp3, Vps51, Vps4a, Dlat, Cops4, Kgd4, Tmem38a, Pdk2, Trappc2l, Pop5, Pld2, Bsg, Ubr5, Higd2a, Hnrnph3, Rack1,
Mif, Nit2, Mrps25, Mrps14, Cept1, Tgoln2, Thap3, Ccnt2, Schip1, Selenof, Aldh6a1, Me3, Dusp11, Glod5, Dhrs7c, Mfap5, Bles03, Arfrp1, Kcnk3, Rnf130, Asxl1, Btbd1, Ttc19, Klc1, Pmpca,
Alpk3, Ndufb10, Rhoc, Nudt4, Cstb, Trappc13, Cxxc5, Ttn, Mxd4, Usp14, Mrpl32, Tspan12, Hadhb, Akap1, Pgp, Brox, Idh3g, Lum, Hmga2, Slc25a30, Fitm2, Prkar1a, Armc10

Down-regulated or lower (177):
Abra, Acadl, Acta1, Adam15, Adamts1, Ahdc1, Alas2, Alox15, Anp32e, Aoc3, Araf, Arl6ip5, Atp5f1a, Atp6v1a, Babam2, Bach1, Baiap2, Bgn, Bpgm, C13h1orf115, Camsap2, Casq1, Cavin3, Cbx6, Ccn2,
Ccnd2, Ccng1, Cdc42, Cdc42ep3, Cggbp1, Chordc1, Churc1, Cipc, Cisd1, Coa5, Col4a1, Col6a3, Cox17, Cox7a2l, Ctbp1, Dcn, Dnaja2, Dynll1, Eef1g, Ehd2, Eif2s1, Eln, Esam, Fabp4, Fads3,
Fbln2, Fez2, Fhl1, Fhl2, Flna, Fndc1, G0s2, Glul, Gpx3, Grn, H1f0, Hand1, Hbs1l, Hcfc1r1, Hk1, Hltf, Hmgn3, Hspb8, Htra3, Ibsp, Igfbp3, Igfbp5, Immt, Itga7, Itm2c,
Itpa, Kank1, Kcnt1, Khk, Kmt2b, Ldha, Lmcd1, Lmod2, LOC100125365, LOC312678, Lrp1, Lsm14a, Mag, Manbal, Mgat3, Mgp, Mlip, Mrps24, Msh2, Myh11, Mylk3, Nap1l4, Napa, Ndufaf8, Nnt,
Nop53, Ntmt1, Pacsin3, Palm2akap2, Pdlim3, Pecr, Pgam1, Phldb1, Phospho1, Phpt1, Pitpnb, Pkig, Pkp2, Plat, Plcg1, Plekha1, Pln, Ppp1r3c, Ppp3ca, Prcc, Prph, Prr14, Psma4, Psmd2, Pth2r,
Pts, Puf60, Rab6a, Ran, Rcan2, RGD1561181, Rpl10, Rpl12, Rpl23, Rpl29, Rpl35a, Rpl39, Rps15, Rps3a, Rps6, Rps8, Rtn1, S100a16, Sert1, Shmt2, Slc35f5, Smad5, Son, Sparc, Sparcl1,
Sptbn1, Srrm2, Swi5, Taldo1, Tgm2, Thrap3, Tjp1, Tmed7, Tmem256, Tnfrsf12a, Tns1, Tpm1, Tpm2, Tspan3, Tubb4b, Txnip, Ube2g1, Ucp2, Vdac2, Vegfb, Vim, Xirp1, Ywhag, Ywhah, Zeb1,
Zfand6, Zfp36l1
